# PF-00539758-00-6416

Organism: Homo sapiens
Source: Harmonizome dataset CMAP Signatures of Differentially Expressed Genes for Small Molecules
Set type: small molecule perturbation
Association: gene-small molecule associations by differential expression of gene following small molecule perturbation
Measurement: gene expression by microarray

Increased expression (98):
ADGRB2, ALDOB, APBB3, ARHGEF6, ARVCF, ASB1, ATAT1, AVPR1A, BCL2L10, C11orf21, C3, CC2D1A, CCDC177, CCDC57, CEACAM7, CELF3, CLEC3B, COL1A1, CPM, CRMP1, DAO, DBP, DNAI4, DUSP6, EGFR,
EGR1, EPHB2, ERN2, FBXO21, FFAR2, FH, GARNL3, GDPD2, GSTT4, H1-5, H2BC14, HEMK1, HEXIM1, HOXA9, IL1B, INPP5B, ITGAM, KDM8, LILRB3, LIMD2, LOC157562, MAGEA6, MAPK14, MEAK7, MORN1,
N4BP2L2-IT2, NIPAL3, NOP14-AS1, NR3C1, NR6A1, NTM, NUP88, OLFML2A, PAOX, PAPOLG, PAX8, PDE9A, PIK3IP1, PKNOX2, PLA2G1B, PLCD1, PLSCR2, POLL, RBFA, RIF1, RNF125, RPL10, RSPH14, SAFB, SAPCD1,
SFI1, SH2D3A, SLC24A1, SLC7A8, SNCA, SOAT2, SPEG, SPTAN1, SRRM2, SSPN, ST6GAL1, TFR2, TRIO, TSHR, TTLL1, TTLL4, UPF3A, VPS9D1, WNT10B, XIST, ZFHX4, ZIM2, ZNF442

Decreased expression (99):
- OR1D2 (olfactory receptor family 1 subfamily D member 2)
- SENP7 (SUMO specific peptidase 7)
- CD14 (CD14 molecule)
- GPR27 (G protein-coupled receptor 27)
- JAM3 (junctional adhesion molecule 3)
- RBFOX1 (RNA binding fox-1 homolog 1)
- EDAR (ectodysplasin A receptor)
- RPS2P45 (ribosomal protein S2 pseudogene 45)
- LMTK1 (lemur tail kinase 1)
- HSD17B3 (hydroxysteroid 17-beta dehydrogenase 3)
- BET1L (Bet1 golgi vesicular membrane trafficking protein like)
- TSPAN12 (tetraspanin 12)
- PDE12 (phosphodiesterase 12)
- HOXB2 (homeobox B2)
- ALOX5AP (arachidonate 5-lipoxygenase activating protein)
- ZNF343 (zinc finger protein 343)
- SPRR1B (small proline rich protein 1B)
- CCDC134 (coiled-coil domain containing 134)
- CDHR2 (cadherin related family member 2)
- KCNA3 (potassium voltage-gated channel subfamily A member 3)
- CLCN6 (Cl-/H+ antiporter 6)
- MARK1 (microtubule affinity regulating kinase 1)
- CA9 (carbonic anhydrase 9)
- UGT8 (UDP glycosyltransferase 8)
- ADAM2 (ADAM metallopeptidase domain 2)
- TFF2 (trefoil factor 2)
- SEMA3G (semaphorin 3G)
- PCBP3 (poly(rC) binding protein 3)
- H3C1 (H3 clustered histone 1)
- BDKRB2 (bradykinin receptor B2)
- MAP2 (microtubule associated protein 2)
- TUBB1 (tubulin beta 1 class VI)
- PCDHGA8 (protocadherin gamma subfamily A, 8)
- ARHGAP4 (Rho GTPase activating protein 4)
- CPA4 (carboxypeptidase A4)
- CHRM3 (cholinergic receptor muscarinic 3)
- LDB2 (LIM domain binding 2)
- CLEC4E (C-type lectin domain family 4 member E)
- SERPINB8 (serpin family B member 8)
- COQ8B (coenzyme Q8B)
- TEX13A (testis expressed 13A)
- SPTBN2 (spectrin beta, non-erythrocytic 2)
- PRR4 (proline rich 4)
- SERPINA7 (serpin family A member 7)
- SULT4A1 (sulfotransferase family 4A member 1)
- HEXA-AS1 (HEXA antisense RNA 1)
- KCNMB1 (potassium calcium-activated channel subfamily M regulatory beta subunit 1)
- LOC729164
- SCG5 (secretogranin V)
- KLF8 (KLF transcription factor 8)
- LSP1 (lymphocyte specific protein 1)
- IL12RB1 (interleukin 12 receptor subunit beta 1)
- ALDOAP2 (ALDOA pseudogene 2)
- TRMT9B (tRNA methyltransferase 9B (putative))
- BDKRB1 (bradykinin receptor B1)
- SLC10A1 (solute carrier family 10 member 1)
- LTBP2 (latent transforming growth factor beta binding protein 2)
- RETN (resistin)
- ZNF613 (zinc finger protein 613)
- NUPR1 (nuclear protein 1, transcriptional regulator)
- H4C3 (H4 clustered histone 3)
- SPTBN5 (spectrin beta, non-erythrocytic 5)
- PCDHGA9 (protocadherin gamma subfamily A, 9)
- GDF5 (growth differentiation factor 5)
- SNX29 (sorting nexin 29)
- MX2 (MX dynamin like GTPase 2)
- SNAI2 (snail family transcriptional repressor 2)
- B3GNT4 (UDP-GlcNAc:betaGal beta-1,3-N-acetylglucosaminyltransferase 4)
- BCAS1 (brain enriched myelin associated protein 1)
- SEC14L2 (SEC14 like lipid binding 2)
- ACTL8 (actin like 8)
- OR2S2 (olfactory receptor family 2 subfamily S member 2)
- MAK (male germ cell associated kinase)
- FAT4 (FAT atypical cadherin 4)
- POM121L2 (POM121 transmembrane nucleoporin like 2)
- OR7E47P (olfactory receptor family 7 subfamily E member 47 pseudogene)
- IRF2BP1 (interferon regulatory factor 2 binding protein 1)
- SP4 (Sp4 transcription factor)
- BEST2 (bestrophin 2)
- TTPA (alpha tocopherol transfer protein)
- CD248 (CD248 molecule)
- HOXB3 (homeobox B3)
- GPC5 (glypican 5)
- CCDC121 (coiled-coil domain containing 121)
- ESM1 (endothelial cell specific molecule 1)
- LPAR4 (lysophosphatidic acid receptor 4)
- CSGALNACT1 (chondroitin sulfate N-acetylgalactosaminyltransferase 1)
- MS4A5 (membrane spanning 4-domains A5)
- LPA (lipoprotein(a))
- MIR600HG (MIR600 host gene)
- AOC3 (amine oxidase copper containing 3)
- NLRX1 (NLR family member X1)
- CAMKV (CaM kinase like vesicle associated)
- PLA2G4C (phospholipase A2 group IVC)
- LYZL6 (lysozyme like 6)
- PRDM12 (PR/SET domain 12)
- MUC3A (mucin 3A, cell surface associated)
- RELB (RELB proto-oncogene, NF-kB subunit)
- ZNF41 (zinc finger protein 41)
